Organism: Homo sapiens
Source: Harmonizome dataset LINCS L1000 CMAP Signatures of Differentially Expressed Genes for Small Molecules
Set type: small molecule perturbation
Association: gene-small molecule associations by differential expression of gene following small molecule perturbation
Measurement: gene expression by L1000 assay

Increased expression (60):
- 1060P11.3
- ACBD3 (acyl-CoA binding domain containing 3)
- AMIGO2 (adhesion molecule with Ig like domain 2)
- BAG3 (BAG cochaperone 3)
- C7 (complement C7)
- CA2 (carbonic anhydrase 2)
- CFD (complement factor D)
- CHAC1 (ChaC glutathione specific gamma-glutamylcyclotransferase 1)
- CRELD2 (CRELD disulfide isomerase 2)
- CTSE (cathepsin E)
- DDIT3 (DNA damage inducible transcript 3)
- DDIT4 (DNA damage inducible transcript 4)
- DEFB1 (defensin beta 1)
- DNAJB9 (DnaJ heat shock protein family (Hsp40) member B9)
- EDEM1 (ER degradation enhancing alpha-mannosidase like protein 1)
- EIF1AY (eukaryotic translation initiation factor 1A Y-linked)
- EIF2AK3 (eukaryotic translation initiation factor 2 alpha kinase 3)
- FAM13A (family with sequence similarity 13 member A)
- FKBP11 (FKBP prolyl isomerase 11)
- GPX3 (glutathione peroxidase 3)
- HBD (hemoglobin subunit delta)
- HERPUD1 (homocysteine inducible ER protein with ubiquitin like domain 1)
- HMOX1 (heme oxygenase 1)
- HSP90B1 (heat shock protein 90 beta family member 1)
- HSPA5 (heat shock protein family A (Hsp70) member 5)
- HSPA6 (heat shock protein family A (Hsp70) member 6)
- HSPA8 (heat shock protein family A (Hsp70) member 8)
- ID3 (inhibitor of DNA binding 3)
- IGFBP5 (insulin like growth factor binding protein 5)
- IGHMBP2 (immunoglobulin mu DNA binding protein 2)
- IGKV1-5 (immunoglobulin kappa variable 1-5)
- IGKV4-1 (immunoglobulin kappa variable 4-1)
- IGL (immunoglobulin lambda locus)
- ITM2C (integral membrane protein 2C)
- JCHAIN (joining chain of multimeric IgA and IgM)
- JMJD6 (jumonji domain containing 6, arginine demethylase and lysine hydroxylase)
- KDELR3 (KDEL endoplasmic reticulum protein retention receptor 3)
- LYN (LYN proto-oncogene, Src family tyrosine kinase)
- MAL (mal, T cell differentiation protein (MAL blood group))
- MUC5B (mucin 5B, oligomeric mucus/gel-forming)
- MZB1 (marginal zone B and B1 cell specific protein)
- PDIA4 (protein disulfide isomerase family A member 4)
- PDIA6 (protein disulfide isomerase family A member 6)
- PHLDA1 (pleckstrin homology like domain family A member 1)
- PIEZO2 (piezo type mechanosensitive ion channel component 2)
- POU2AF1 (POU class 2 homeobox associating factor 1)
- RAD9A (RAD9 checkpoint clamp component A)
- RPS11 (ribosomal protein S11)
- SDF2L1 (stromal cell derived factor 2 like 1)
- SEL1L3 (SEL1L family member 3)
- SERPINE2 (serpin family E member 2)
- SLC35B1 (solute carrier family 35 member B1)
- SLC39A14 (solute carrier family 39 member 14)
- TENT5C (terminal nucleotidyltransferase 5C)
- TES (testin LIM domain protein)
- TGFA (transforming growth factor alpha)
- TNFRSF17 (TNF receptor superfamily member 17)
- TRIB3 (tribbles pseudokinase 3)
- TXNIP (thioredoxin interacting protein)
- WIPI1 (WD repeat domain, phosphoinositide interacting 1)

Decreased expression (20):
APOD AREG CDH11 DACH1 FKBP5 GAS1 GLUL GRIA2 IL13RA2 JADE2 LMO2 MAP7 MCL1 OXA1L PIP PSPH RTN1 SPOCK1 TM4SF1 WEE1

Set: BRD-A19500257_geldanamycin_LNCAP_3_h_3.33_um
